Organism: Homo sapiens
Source: Harmonizome dataset LINCS L1000 CMAP CRISPR Knockout Consensus Signatures
Set type: gene perturbation
Association: gene-gene associations by differential expression of gene A following perturbation of gene B
Measurement: gene expression by L1000 assay

Increased expression (250):
MAP7, SMC1A, RTN2, AZGP1, NBPF10, CHAC1, AUTS2, NELL2, HLA-DQA1, NEFH, GNA11, OAS3, SSBP2, GBP1, IFI44L, NID2, PXDN, ISG15, XIC, RGS5, DLK1, MX1, RTN4, FGL2, EPB41L3,
PLAT, KRT20, IFIT1, NID1, AGAP1, PRUNE2, RHOBTB3, TUBB2A, CXCL11, CRABP2, TRIB2, MATN2, CEACAM5, TGFBR3, CTSZ, DDX3X, HLA-DRA, APOD, TMEM158, SI, KLHL41, CPB1, SFRP1, MBNL2, CD9,
DDX60, ACO2, OSR2, LEF1, HLA-DPA1, EEF1A2, SCGB2A2, KLF4, HOXB2, DES, MAP3K5, CLCA4, HEPH, KANK1, TTN, PHLDA2, PRKAR2B, MACF1, TNNI1, NPY1R, TBX3, CDH1, SPRED2, RSAD2, NR4A2,
PDGFRA, SPINK2, CX3CR1, ATP2A2, PXN, TNNC2, AOC1, FGF9, PELI1, MB, NAV3, IER5, COL4A5, DACH1, TMEM131, ANKRD11, CKM, VLDLR, MYO1D, CASP10, AGTR1, SCUBE2, PLK2, HLA-F, ZEB1,
CPA3, HLA-C, DOCK9, ADCY9, RCBTB2, TRIM22, ZSCAN18, BEX4, MUC2, NFASC, MYL1, PBX3, XAF1, NVL, HLA-B, RRAGA, SFN, JUP, ARMCX1, SPG11, CCNG2, SPRY2, JAM3, GSE1, FBN2,
SERINC5, TLR4, DMXL2, NT5E, SNX1, STK38, TNNI2, ITGA4, PDZK1IP1, MYH10, SEPTIN10, ESR1, UGT2B17, ACSM3, MICAL3, SVIL, CLC, SEMA3C, FBXL7, CTBP2, RET, PDGFD, MYL11, CHGB, DENND1B,
KLF10, SNAI2, SYNE3, ABCA8, CWH43, DNMT1, TXNIP, ACTA1, MYC, KIF5B, SYNE2, ACADVL, MGLL, MYH3, OPN3, DHRS11, CBX1, RCAN2, REEP1, NDNF, TIMP3, NFE2L1, ETS2, ABCF1, ZFP36,
GULP1, SOX11, KDM6A, TSPYL1, KRT15, MYBPC2, PDZK1, HOXB6, TYMS, HIRA, TFF1, PANK3, SNTB2, COL16A1, ZNF331, SERINC1, SCGB1D2, DDX21, RAD23B, EPHX2, DMPK, FNDC3A, GLCE, IL13RA2, NAA15,
AREG, KAZN, SMTN, SLC35D1, SLC3A1, GCG, ANK2, VCL, TRIM44, LPIN1, KLF5, HTATSF1, PFKM, TOX3, KRT23, BTG1, SIRT3, SLC6A8, MAP4K3, GEM, PRKACA, MGP, CD164, TOB2, TNFRSF17,
ATXN7, FIS1, VNN1, TCTA, TBC1D9, SCGB2A1, TPD52L1, CLCN3, ADGRG1, SLC26A2, SKIC3, SPRY1, TCERG1, MEP1A, COPB2, PKD2, ATP2C2, GUCA2A, PRSS8, SLC39A6, KTN1, ECPAS, EIF1AX, DST, PNMA8A

Decreased expression (249):
MT1F EIF1AY MT1H MT1E ALCAM LCP1 KDM5D SLPI KRT7 MT1G MT1HL1 MT1X CHI3L1 RNF167 RPA3 GPX1 FGG MMP7 TESC MT2A CRIP1 PGC PRPS2 FGB DCXR
SORBS3 NNMT PTGES PPARG DEFB1 AK4 ATP6V0E2 ARMCX6 TGFBI HSPA1A DMAC2L HP CP CETN2 ARPC4 NXT2 NPC2 ATP5F1E ODAM ERGIC3 MUC5AC FABP5 TIMM22 CDKN2C POLR2I
WFDC2 CTSH FGA RPS27L THYN1 ALDOA TACSTD2 RELN TFPI APOC1 GSTZ1 MAGT1 RPP30 CCNE2 IFT52 CNN2 F5 CYP1B1 EIF4EBP1 NMB MT1M CCL18 GEMIN2 TAGLN2 TRIAP1
CRK ID3 ARF3 HAMP TAF10 GSTO1 BAMBI GALNT1 ADK AHCY ANOS1 NHS SEC11A MARCO GNAS NMU CXCL2 AP3S1 ZDHHC6 SKP1 PLAAT3 ZNF24 SNRPG EEF1D NSL1
CIB1 TCN1 ATOX1 ANXA10 ALPL UGT2B28 C4BPA WWC1 SRPRB RFC2 PPIF FGL1 CRLF1 LBH SNAP23 GTF3A GFUS VAMP8 RPS4Y1 FOLR1 FXYD5 MDFIC STXBP2 HTRA1 PARL
EIF3I MANF MCUR1 COX6B1 ZNF267 TBCB P4HA1 COX7A2 DNAJC15 NQO1 IGFLR1 DAD1 CDH2 PFDN5 DDX3Y THBS2 COX7A2L DIO2 RAB21 LIMS1 MIOS KRT17 HSD17B4 PSMD10 SLC25A14
C1orf54 PLOD2 SNX3 DKK1 CYRIB NDUFB11 LSM5 NAT1 GSTP1 TRAPPC3 SFTPA2 SCAND1 NAB1 COMMD4 TXNL4A EHHADH CDKN3 CRABP1 TAF1D KCNN4 COMMD9 CLDN10 SSR4 POLE2 ETNPPL
ZPR1 ID1 UCP2 CARHSP1 SERF2 ADIRF RPL36 ADH5 BAD PPIH LSM1 MYBL2 KRT8 STAU1 SHCBP1 ATP6V0B AQP9 RPS5 SPINK1 DMBT1 HPRT1 SIVA1 ERGIC2 RGS4 FKBP14
GEMIN6 CCL20 SMAD2 LMO2 ATP5MC2 PSMF1 IFT46 ICAM3 RPL14 PNMA2 CHP1 HACD2 TNFAIP8 TMT1A PSMB3 DCK EYA2 RAB13 SKIC8 FOXG1 MBIP GOLGA7 LGALS3 GCHFR CYB5A
COQ8A BTK ATP5MG VOPP1 NDUFA3 ELF3 CBFB MCTS1 RAMP1 SFTPC FAM162A LAGE3 PTTG1 PITX1 ANAPC15 IFT25 FABP7 RNASET2 PDIA3 AQP4 EXOSC4 SLC39A14 HOMER1 CPB2

Set: ACTL6A
actin-like 6A. This gene encodes a family member of actin-related proteins (ARPs), which share significant amino acid sequence identity to conventional actins. Both actins and ARPs have an actin fold, which is an ATP-binding cleft, as a common feature. The ARPs are involved in diverse cellular processes, including vesicular transport, spindle orientation, nuclear migration and chromatin remodeling. This gene encodes a 53 kDa subunit protein of the BAF (BRG1/brm-associated factor) complex in mammals, which is functionally related to SWI/SNF complex in S. cerevisiae and Drosophila; the latter is thought to facilitate transcriptional activation of specific genes by antagonizing chromatin-mediated transcriptional repression. Together with beta-actin, it is required for maximal ATPase activity of BRG1, and for the association of the BAF complex with chromatin/matrix. Three transcript variants that encode two different protein isoforms have been described. [provided by RefSeq, Jul 2008] (NCBI Entrez Gene Database, 86)
Link: https://ncbi.nlm.nih.gov/gene/86
